Perturbed factor: SOX4 (DataSet_01_260)
Species: Homo sapiens
Database: KnockTF
Method: differential expression after knockdown or knockout of a transcription factor or cofactor; direction is not given

Most changed genes, in the source's order (500):
LTB, SAA2, SAA1, IL1A, IL24, CCNA1, LCN2, MMP9, CCL2, MPP4, PARD6B, EBI3, DEFB103A, SOX4, SAA4, CEACAM1, PI16, RAB15, HKDC1, CPE, RSAD2, TNFRSF1B, WFDC21P, IL32, LEF1,
MEX3B, IL1B, EDN2, FLI1, ADORA2A, NOS3, CXCL2, CHSY3, SACK1H, TFCP2L1, SLC37A1, CHST4, RAB17, SPINK4, CH25H, ODZ3, ICAM1, UCA1, SEMA3A, ELAPOR2, AIF1L, IL11, MMP1, PLAAT1, PSG9,
CXCL1, WDR72, VSTM1, REEP1, ADAMTS9, ARHGEF16, SLC47A1, PTX3, GJA1, CXCL16, NLGN1, CYP2J2, CD14, CTSS, HSD11B1, TBXAS1, RAP1GAP, TFF2, NMU, HLA-DPA1, NR2F1, ECSCR, DENND2A, PABPC4L, CCL3L3,
TMEM71, CASP1, IL6, FAM27C, OPN3, CLDN1, UBASH3B, NUAK2, KCNK1, TMEM135, DMKN, SH2D3A, HCP5, MATN2, CSF2, CX3CL1, PKIA, DPYSL3, CXCL8, PLEKHA7, ADA, SERPINE2, RAB38, DDIT4L, CDC42EP5,
BIRC3, IL7R, CXCL10, CITED4, PGBD3, ADAMTS1, MPZL2, PRSS12, ARL3, SLAIN1, C4BPB, ACSS1, RTN4R, ADGRL2, CLCN4, PPFIBP2, TFF3, PDE1C, CGN, P2RX6, BIK, LYPD1, KHDRBS3, TRIM29, FCMR,
ZNF467, ADAP2, RRAD, CLDN11, HCLS1, CPT1C, ZNF821, SEMA4D, ARB2A, FGD6, STAT4, ACKR3, CADM1, MAP3K8, SLC1A3, LOXL4, RAB3IL1, PLCG2, LRRC61, EEPD1, CST7, KLHL3, SERPINB7, MX1, TFF1,
ARHGEF5, CLEC2B, MGAT4A, MGMT, COL17A1, HOXC8, SPOCK1, PDK4, LTA, LRRN4, STOX2, TRIML2, ARHGAP42, GBP4, CEBPG, PRR16, ANKDD1A, COQ8B, GJB4, THBD, CD83, PAK6, NUPR1, PARM1, SSBP2,
ARRDC1, DMTN, SPRY1, PMEPA1, SLITRK5, RCN3, FAM171A1, PSD, FADS6, PELI2, ENTPD5, SLC43A2, KRT81, ZC3H12A, DOK1, EPHA4, SNCAIP, PSG3, KRTCAP3, MYB, CLTRN, DGCR5, IL23A, TMEM38A, PROM2,
GSTO2, LY6E, UST, MIR98, ANXA8, ERCC6, GIMAP2, TIPE3, CHMP7, UNC5CL, IFI30, TNFAIP3, SERPINA1, MIR1909, MROH1, PRRG2, PSKH1, MARCKSL1, NFKBIE, PDZD2, IRX5, TMPRSS2, UCN2, GBGT1, NFKBIA,
GSK3A, MPP2, S100P, OSBP2, GATA2, FAM24B, LOC283314, PDE4D, USP47, GAL, GOLPH3L, ZNF219, PLLP, BACE1, LPAR2, RELB, SH3YL1, CST2, HECW2, ANXA10, MYH3, GPC2, GFER, SNTB1, SH3BGRL2,
CDC50A, CA12, CFH, TRPM4, NINJ2, STK17A, CFB, CPVL, STAC, TNFAIP2, KRR1, EFNA1, TMEM132A, LGALSL, TMEM156, GSAP, DHX58, OR2H2, MIR130A, SORCS2, ANXA8L1, AFP, MIR129-2, PDGFRB, NIM1K,
LRP3, FILIP1L, NLK, NOSTRIN, C5, CGNL1, COQ4, DISP2, VAX2, ICAM2, SPDEF, ZNF114, PRLR, LAMC2, LPL, LOC55908, HAPLN3, RASD1, HDAC10, RNY4, ANTXR2, ATP8B1, GSDMC, SEPTIN3, SNORD65,
PLAC1, RANBP9, TNR, LOC654433, CDKN1C, IL1R1, PSTPIP2, HLA-DRB6, ODAD2, INSC, MAPK8IP1, CLDN3, TTLL7, TMEM98, EPAS1, MST1R, LOC642852, MAP3K12, SLC29A3, CXADR, CHN2, NEDD9, LRIG1, BRSK1, HLA-F,
DNAH8, FBXL17, CCDC120, ANGPTL4, TMEM163, DNAH2, SNAP91, ADRA1B, ISG20, CCRL2, WT1, RHOJ, SCAMP5, FAM110B, KCNS3, SRPX2, CCL4L1, TFAP2C, CSPG4, MANSC1, TPD52L1, PSG4, HLA-DMB, LATS2, CBR4,
MNDA, XYLB, PFKFB4, UXS1, TSPAN10, TSPAN8, SPSB1, NUP210, TSPAN12, TGFB2, KRT17, TSSK6, IFI27, MAB21L1, CLIC5, SLC6A1, VCAM1, NARF, TIFA, ARHGAP27, BATF, FBLN7, IQGAP3, ZC3H12C, CEP89,
TMCO5A, MEGF6, AOC3, SPHAR, MIR199B, TIMCC, NAV1, MEAF6, IL17A, LOC339290, CA2, EPHX2, IGFBP6, SUSD3, SIPA1L2, MAMDC2, NUDT7, ANKRD37, OR7G2, DTX3L, LOC100216001, SARDH, SDCCAG8, SCARNA16, IRF2BP1,
ST6GALNAC5, NAB1, CSRP2, TCEA3, SLC31A2, BAZ2A, ANOS1, TMTC2, HSD11B1L, TLX1NB, POU6F1, H3C3, LRP5L, DAPK2, CITED1, MAL2, TCN2, LOC400027, HIF1A, GDF11, ACTG2, HMGB3, PEG3, FLRT2, SP140,
CABLES1, EGFL7, BRSK2, ADGRF1, IFIH1, SDC4, CORO1A, IRAK3, SNORA56, PECR, PCSK1N, TTC9, BST1, RARRES2, GKN2, HAVCR2, ULBP1, LCP1, ELAPOR1, TMEM144, MSI2, ANKHD1-EIF4EBP3, LOC641746, HBS1L, PAPPA,
BEX2, MIR638, PXYLP1, PLA2G2F, SHROOM3, H3C14, DAAM1, ACOT4, MR1, HLA-B, OTUD1, SLCO4A1, TRAF1, H3C10, RNF111, SNORD111, RHOV, COL13A1, TMEM150C, MIR637, AS3MT, SRPK2, AXIN2, NCF2, CCDC74A,
ZBTB47, STAU2, IFIT3, TGFBRAP1, LPXN, RPH3AL, VNN1, LOC645166, CLIC3, SPART, CEBPA, ZHX2, CCL3L1, ANKRD52, FOSB, TMEM174, ZNF503, NAGS, BMP2, GLB1L2, PTGS2, HTRA1, KRT15, TESK2, H1-4
